CPC019 VCAP 24H-BRD-K68038686-10.0
Homo sapiens, Enrichr library LINCS L1000 Chem Pert

Set type: genes differentially expressed after treatment with a drug or compound
Resource: https://clue.io/

Up-regulated or higher (30):
ABCA5 ABCA6 AKT1 ARL2BP BCR BMP1 CAPN10 CDK1 DTNA EDA HAVCR1 IGLV6-57 KLK10 LSM5 MDN1 MEAK7 NCKAP1 NPR2 NR0B1 NR0B2 PLCE1 PLSCR2 PPFIBP2 PPIA PPP2R5B
PPP6R1 PRKCI RENBP SLC29A1 TDRD3

Down-regulated or lower (38):
ADAM5, ADAMTS9, AMD1, APOC4, APOD, ASGR2, ASH1L, BCL6, BLCAP, BOLA1, BOP1, BRCA2, CAPRIN2, CASP3, CDC27, CEBPE, CHRNA5, CHRNG, CNOT4, CRLF1, CTNNA1, DBP, DDX27, DUSP3, EML3,
FBXO38, FGFR2, HMBS, INPP1, MBNL2, NIPSNAP1, PGAP4, PSME2, RAB27A, SATB1, SMARCA4, TIMM17B, ZMIZ1
